# Tumor promoting genes in primary melanoma cell line

Organism: Homo sapiens
Source: BioGRID ORCS
Library: ICR (Immune Checkpoint Inhibitor) Targeted Library (CRISPRn, knockout, Cas9)
Format: Pool, negative selection
Genes scored: 248
Analysis: MaGeCK
Hit criterion: Score.3 (FDR) < 0.01
Study: Frangieh CJ (2021), PMID 33649592

Hit genes are those whose KO decreased proliferation in a primary melanoma cell line

Hits (78):
- ATP1A1 (ATPase Na+/K+ transporting subunit alpha 1): MaGeCK Score 5.06e-08
- FARSA (phenylalanyl-tRNA synthetase subunit alpha): MaGeCK Score 3.46e-06
- RACK1 (receptor for activated C kinase 1): MaGeCK Score 1.25e-05
- UBL5 (ubiquitin like 5): MaGeCK Score 2.17e-05
- CCT6A (chaperonin containing TCP1 subunit 6A): MaGeCK Score 3.06e-05
- AHCY (adenosylhomocysteinase): MaGeCK Score 3.92e-05
- DNAJC9 (DnaJ heat shock protein family (Hsp40) member C9): MaGeCK Score 5.49e-05
- TUBB (tubulin beta class I): MaGeCK Score 6.73e-05
- SNRPF (small nuclear ribonucleoprotein polypeptide F): MaGeCK Score 7.43e-05
- PSMA7 (proteasome 20S subunit alpha 7): MaGeCK Score 8.55e-05
- CCT3 (chaperonin containing TCP1 subunit 3): MaGeCK Score 9.78e-05
- EIF4A1 (eukaryotic translation initiation factor 4A1): MaGeCK Score 0.000153
- MYC (MYC proto-oncogene, bHLH transcription factor): MaGeCK Score 0.000177
- SNRPG (small nuclear ribonucleoprotein polypeptide G): MaGeCK Score 0.000183
- SAE1 (SUMO1 activating enzyme subunit 1): MaGeCK Score 0.000218
- PPA1 (inorganic pyrophosphatase 1): MaGeCK Score 0.000225
- FTH1 (ferritin heavy chain 1): MaGeCK Score 0.000233
- NACA (nascent polypeptide associated complex subunit alpha): MaGeCK Score 0.000257
- POLD2 (DNA polymerase delta 2, accessory subunit): MaGeCK Score 0.000265
- ILF2 (interleukin enhancer binding factor 2): MaGeCK Score 0.000291
- SNRPE (small nuclear ribonucleoprotein polypeptide E): MaGeCK Score 0.000309
- PRELID3B (PRELI domain containing 3B): MaGeCK Score 0.000337
- UBA52 (ubiquitin A-52 residue ribosomal protein fusion product 1): MaGeCK Score 0.000388
- TMED10 (transmembrane p24 trafficking protein 10): MaGeCK Score 0.000422
- ROMO1 (reactive oxygen species modulator 1): MaGeCK Score 0.000445
- EIF2S3 (eukaryotic translation initiation factor 2 subunit gamma): MaGeCK Score 0.000493
- NUCLEOLIN (nucleolin multifunctional protein): MaGeCK Score 0.000545
- PFN1 (profilin 1): MaGeCK Score 0.000559
- RUVBL2 (RuvB like AAA ATPase 2): MaGeCK Score 0.000616
- PABPC1 (poly(A) binding protein cytoplasmic 1): MaGeCK Score 0.000645
- PAICS (phosphoribosylaminoimidazole carboxylase and phosphoribosylaminoimidazolesuccinocarboxamide synthase): MaGeCK Score 0.000937
- HASPIN (histone H3 associated protein kinase): MaGeCK Score 0.00117
- GPI (glucose-6-phosphate isomerase): MaGeCK Score 0.00123
- CDC123 (cell division cycle 123): MaGeCK Score 0.00133
- UQCRFS1 (ubiquinol-cytochrome c reductase, Rieske iron-sulfur polypeptide 1): MaGeCK Score 0.00145
- NOLC1 (nucleolar and coiled-body phosphoprotein 1): MaGeCK Score 0.00151
- CDK6 (cyclin dependent kinase 6): MaGeCK Score 0.00153
- SINHCAF (SIN3-HDAC complex associated factor): MaGeCK Score 0.00162
- UBC (ubiquitin C): MaGeCK Score 0.00164
- PET100 (PET100 cytochrome c oxidase chaperone): MaGeCK Score 0.00185
- ACSL3 (acyl-CoA synthetase long chain family member 3): MaGeCK Score 0.002
- DNMT1 (DNA methyltransferase 1): MaGeCK Score 0.00207
- DDX39A (DExD-box helicase 39A): MaGeCK Score 0.00238
- PUF60 (poly(U) binding splicing factor 60): MaGeCK Score 0.00241
- FKBP4 (FKBP prolyl isomerase 4): MaGeCK Score 0.00296
- UQCRH (ubiquinol-cytochrome c reductase hinge protein): MaGeCK Score 0.00335
- TPRKB (TP53RK binding protein): MaGeCK Score 0.00363
- NDUFA13 (NADH:ubiquinone oxidoreductase subunit A13): MaGeCK Score 0.00372
- HNRNPC (heterogeneous nuclear ribonucleoprotein C): MaGeCK Score 0.00379
- ARMC6 (armadillo repeat containing 6): MaGeCK Score 0.00387
- EEF1G (eukaryotic translation elongation factor 1 gamma): MaGeCK Score 0.00393
- RNASEH2A (ribonuclease H2 subunit A): MaGeCK Score 0.00402
- CDK4 (cyclin dependent kinase 4): MaGeCK Score 0.00589
- FOXM1 (forkhead box M1): MaGeCK Score 0.00693
- RPSA (ribosomal protein SA): MaGeCK Score 0.00709
- RRS1 (regulator of ribosome synthesis 1): MaGeCK Score 0.00723
- FBL (fibrillarin rRNA 2'-O-methyltransferase): MaGeCK Score 0.00842
- BOLA2 (bolA family member 2): MaGeCK Score 0.00859
- BOLA2B (bolA family member 2B): MaGeCK Score 0.00937
- MT2A (metallothionein 2A): MaGeCK Score 0.0106
- HLA-B (major histocompatibility complex, class I, B): MaGeCK Score 0.011
- MRPL47 (mitochondrial ribosomal protein L47): MaGeCK Score 0.0118
- LGALS3 (galectin 3): MaGeCK Score 0.0137
- TIMM50 (translocase of inner mitochondrial membrane 50): MaGeCK Score 0.0147
- CTPS1 (CTP synthase 1): MaGeCK Score 0.0156
- SET (SET nuclear proto-oncogene): MaGeCK Score 0.0169
- HNRNPA1 (heterogeneous nuclear ribonucleoprotein A1): MaGeCK Score 0.0239
- TOP1MT (DNA topoisomerase I mitochondrial): MaGeCK Score 0.0246
- SSR2 (signal sequence receptor subunit 2): MaGeCK Score 0.0248
- KCNN4 (potassium calcium-activated channel subfamily N member 4): MaGeCK Score 0.0289
- SERPINE2 (serpin family E member 2): MaGeCK Score 0.0299
- NME1 (NME/NM23 nucleoside diphosphate kinase 1): MaGeCK Score 0.0313
- TYR (tyrosinase): MaGeCK Score 0.0329
- DDX17 (DEAD-box helicase 17): MaGeCK Score 0.0331
- CCND1 (cyclin D1): MaGeCK Score 0.0336
- P2RX4 (purinergic receptor P2X 4): MaGeCK Score 0.0337
- NPC2 (NPC intracellular cholesterol transporter 2): MaGeCK Score 0.0357
- TFAP2A (transcription factor AP-2 alpha): MaGeCK Score 0.037

Cells: primary melanoma cell line (Melanoma Cell Line)
Setup: Timecourse, 14 Days
Phenotype: cell proliferation
